Silenced gene: DDX6
Species: Homo sapiens
Database: CM4AI KOLF21J CRISPRi Gene Perturbation Atlas, Harmonizome

Up-regulated genes (448):
ABCG4 ABRA ABTB1 ACOXL ACP4 ACSBG2 ADD1 ADGRV1 AFAP1 AJAP1 ALDH1A3 ANG ANKRD29 ANKRD55 AOC1 AP5B1 APBB1IP APOBEC3B ARHGAP25 ARHGAP42 ARHGEF25 ARHGEF38 ARMCX5-GPRASP2 ASAP3 ASB18
ASCL5 ASGR2 ATL2 ATP11A AUTS2 B3GNT2 BCAS3 BET1L BICD1 BIN2 C19orf67 C1GALT1 C1QL2 C2orf76 CACNA2D2 CALHM5 CAV1 CBR1 CCDC169 CCDC187 CCDC8 CCDC87 CCDC92 CD24 CD48
CD69 CDH15 CDHR3 CDK15 CDKL3 CDKN1C CDKN2B CEL CELA3B CELF4 CEMIP2 CEP15 CEP78 CER1 CERS3 CHST4 CHST9 CHSY1 CILP CIMIP5 CKM CLCC1 CLDN9 CLEC1A CLEC2A
CLIP4 CLPSL2 COL5A3 COMMD2 CORO7 COX17 COXFA4L3 CPB1 CPLX4 CRABP1 CRHR2 CRPPA CRYBB1 CTAGE9 CTNND1 CUL2 CXCR4 CXorf38 CYGB CYP2A6 CYP2S1 CYP3A4 CYYR1 DCLK1 DCTN4
DDI1 DEDD DEFB124 DHRS13 DKK1 DNAI7 DNASE1L2 DOCK3 DONSON DPPA3 DPYSL3 DRD4 DSG3 DTWD2 DYNC1I2 EFCC1 EIF4E1B ELAPOR1 ELF4 EPN1 ERC1 ERICH6B ERO1B EXOC2 F5
FABP9 FAM114A1 FAM186B FAM90A20 FANK1 FAT4 FBXL22 FBXL7 FEZF1 FGF16 FLNB FMO1 FOXN3 FSCN2 GAB1 GAL GALNT15 GALNT17 GALNT2 GALR2 GATA2 GBF1 GFRA3 GGTA1 GLB1L3
GLRA3 GNA14 GPAT2 GPC4 GPR146 GPR176 GPR26 GPR6 GRAP2 GRID1 GRIN2C GRM7 GSTA1 GZMM H2BC1 H3C2 HAS2 HHIPL2 HSD17B13 HTATIP2 HTR1B HYLS1 IDO1 IGIP IL22RA1
INHA IRF6 ITGA11 ITPK1 IZUMO1 JAG2 JARID2 JAZF1 KCNG3 KCNJ9 KCNK9 KCNN2 KCNRG KCNS1 KDM4C KHDRBS1 KIAA0825 KIAA1755 KLF7 KLHL1 KLHL5 LCN9 LDLRAD4 LEFTY1 LEFTY2
LHX4 LIN7A LNPEP LOXL3 LPA LRAT LRRC19 LRRC61 LRRN2 LRRN4 LRTM3 LTB4R2 MAML2 MAP1B MAP2K7 MAP7D1 MARCHF1 MARCHF8 MDFIC2 MID2 MIP MIPOL1 MMP20 MNX1 MOBP
MPPED2 MROH7 MRPS35 MSH4 MSMP MSX2 MTA3 MYADML2 NAV3 NBPF15 NCK2 NCKAP1L NFATC3 NHLH2 NODAL NPC2 NPPB NRXN1 NSUN4 NT5C2 NT5DC4 NTSR2 OAS2 OLFML1 OPRM1
OR1L8 OR2A1 OR2A25 OR4D9 OR52N2 OR56A3 OR5P3 OSBPL10 P2RY13 P4HA1 PCDH7 PCDHA1 PCDHB13 PCSK5 PCTP PDE6A PDE9A PDLIM1 PDP1 PDZD2 PFKFB1 PHF12 PIGZ PITPNC1 PIWIL3
PLA2G2A PLA2G4B PLCB1 PLK5 PLPP4 PLS3 PNRC1 POF1B PPP3CC PRDM16 PRKAR2B PRKCA PROSER2 PRSS50 PRUNE2 PTH2 PTMS PTPRN2 PUM3 PYDC1 PYGL RAB2A RABEP1 RAMACL RANBP9
RASGRF2 RASGRP3 RASSF7 RBM20 RHBDF1 RHBDF2 RIMS2 RNH1 ROBO4 RPS6KA5 RSPRY1 RTF1 RYR2 S100A10 S100A2 SACK1E SAMD7 SCIN SCRT2 SDR42E2 SEC14L1 SEC14L6 SEMA3E SEMA6A SERINC5
SERPINB9 SERPINC1 SHOX2 SIX3 SLC28A3 SLC35F5 SLC35G2 SLC46A3 SLC6A20 SLC9A1 SMAD3 SMIM38 SMOC2 SMPDL3A SMS SMYD1 SNRPN SNTG2 SNX20 SORBS2 SORCS2 SOWAHA SOX21 SOX4 SPANXC
SPATA22 SPATA9 SPMIP10 SRPRA ST18 ST3GAL2 STAP1 STMN2 STMN3 STMND1 STPG3 SVOPL SYAP1 SYCE1L SYF2 SYNE2 SYNE3 SYNJ2 SYNRG SYT14 SYTL3 TACR2 TBPL2 TCAF2 TCIM
TENM3 TES TESK1 TFAP2A TFEB THRB TIPE1 TMC3 TMEM132C TMEM132E TMEM151A TMEM52B TMEM74B TMIGD3 TMPO TMPRSS11A TMPRSS4 TMSB10 TMSB4X TMTC2 TNC TNFRSF19 TNRC6A TONSL TOX
TOX3 TPRG1 TRAF5 TRIM24 TRIM37 TRIM68 TRIO TRIOBP TRPC7 TRPM1 TRPM3 TSPO TTC19 TTLL2 TUBA1A TUBB3 TUBB4A UEVLD ULBP3 USP21 USP26 VAT1 VEZT VWA5B2 WDR44
WFDC9 WNK4 WNT3A WNT7B WWTR1 XKR4 XPNPEP2 YIPF7 ZBED11 ZBED5 ZBTB4 ZC2HC1B ZC4H2 ZEB1 ZFP14 ZFP57 ZNF165 ZNF343 ZNF396 ZNF484 ZNF541 ZNF704 ZNF808
